Gene list: BRD-K92022897
Species: Homo sapiens
Database: Harmonizome dataset LINCS L1000 CMAP Chemical Perturbation Consensus Signatures
Set type: small molecule perturbation
Association: gene-small molecule associations by differential expression of gene following small molecule perturbation
Measurement: gene expression by L1000 assay

Increased expression (200):
CAPN6 EDN3 COL9A3 SRP14 NDUFB6 DNAJC7 P2RY4 GPR37 FBXO38 DAP3 GLIPR1 AP3B1 IFNA17 ZNF207 CALML5 MPC2 LIMCH1 CALU MS4A2 IFNA14 GKN1 LINC00115 AFF4 GTF2A2 LIPF
TBCA GDF9 PGGT1B MAGOH UFC1 CBLIF KRTAP5-8 SEC61B ITPRID2 ATP4B NEU3 LRIG2 MAPK8 ITM2C USP29 SEC23IP NECAP2 CHMP5 KREMEN2 CDK2 FAM114A1 CAMK1G POLR1C GNG12 MRPS18B
RGS10 ZNF215 RYR3 GS1-600G8.3 COMMD10 CD164 SERTAD2 ARHGAP25 RLBP1 KIR2DL4 TAF12 NFYA ABCD2 IFNA4 LOXL3 IFNA10 NCBP1 KRT76 IL11 IGFBP3 ART3 SMO GOLGA6A NFX1 HLA-DPA1
MCHR1 SLC25A5 MIA DUSP1 RCAN3 CD44 SDF2L1 ZNF814 TTLL4 SRSF10 CAV1 GALR3 NXPH4 EFCC1 CCDC177 CXCR5 DGKG SLC20A2 RSRC2 YWHAH-AS1 ADAMTS6 PDIA4 PDAP1 ELF1 CREG1
HBE1 CHCHD2 UBE2I ADTRP POLR1HASP SHC1 CCR4 ERBIN RXRG MC5R OGDH PIAS1 MTMR11 PXMP4 CD59 CAPZB HMGN1 AGRP HIRA MXI1 BNIP2 DSG1 CNPY2 GJC1 SERPINB2
PGC UNC93A FKBP2 OR5I1 SPTBN5 NDUFAB1 LHX6 UBE2G1 ZNF281 AQR CHST11 RBMS1 LHCGR SRP72 ADAMTS12 KHDC4 DAD1 CWF19L1 JAKMIP2 PTENP1 ZBTB35 ZC3H7B TFG PLAC1 PRDX3
TMEM230 OSTF1 CFAP20 UTP6 MYO1E TFPI2 KRT2 RAB5C MPHOSPH6 XRCC2 DLK2 KLRG1 ABCG2 MYCBP HSPB1 UQCRC2 CYP2J2 CD99 GRPEL1 DCT NAA11 ZFAND3 NAP1L2 RPS6KA6 FABP7
ASB7 TAS2R3 EPB41 SRSF1 TNP2 SLCO1C1 PTP4A1 HCN4 DLX4 NTNG1 MAPKAPK5-AS1 GLYR1 DNAJA1 SNX29 UTP25 NUP62CL GSTA3 GRIN2C ZC3H15 HERC2P3 FDX1 DRD5 SLC16A1 PROZ NDFIP1

Decreased expression (205):
TCEAL4, PELP1, NUDT4, APPBP2, WT1, CDS2, ADAMTS5, IFNAR2, ZNF337, LAMC2, TP53TG5, OXCT1, RRAGD, FBRS, FANCA, USP22, AREL1, ENTPD6, MPZL1, PPP3CC, IPCEF1, CPSF4, IQSEC1, DDRGK1, BCAT2,
ATP6V1B1, NPR1, ZNF443, LZTS3, SRPRB, SLC12A8, RETREG2, EBI3, SGPL1, DCUN1D1, YBX2, LPGAT1, TMEM115, TAGLN, VPREB1, SMARCD1, ECSIT, LYPD1, E2F3, RABGGTA, METTL2B, SMARCA4, PTPRA, TNFRSF14, ZEB2,
CLASP2, PINLYP, MIR124-1HG, IQCC, CRNKL1, TBC1D10B, DKKL1, PPP3CB, CPNE3, HACL2, ELF4, CPPED1, NPY, VAPA, TBC1D16, TOP3A, UBP1, TASP1, MAP1LC3C, ABCC4, ZNF358, CSK, GALNT1, HECTD4, AP1G2,
KIF21B, PRKCI, APPL1, PPP4R1, SASH3, PKN1, MAN2B1, LOXL1, TENM4, ZNF318, ACVR2A, ACKR3, NEU2, TAX1BP3, SERGEF, ZNF813, BATF3, OR10H1, TBC1D13, SZT2, GRK6, EPB41L2, SNAP91, PSMG1, RNF220,
VPS26A, VPS16, TSNAX, CCDC106, NDRG3, POLL, CCN5, BCL2L1, UBOX5, IMPDH2, BRD9, GYG1, BIK, ALS2CL, ARPC4, ENC1, MBOAT2, UCP2, SORL1, CAMKK2, PLXNB1, PCMT1, RNLS, BICD1, EIF3G,
LRRC40, STARD7, ETFB, ST6GAL1, GUCY1B1, TNFAIP6, RAP2A, HNF4A, SLC67A1, PIN1, BRMS1, CDH22, CELSR2, SLC48A1, NNMT, NUP62, GNA15, FAM3C, PARG, SOCS7, TNP1, DPYSL3, FOSL2, UBE4A, ENTPD4,
RGL1, CELF3, MCCC1, APOL2, DHPS, CLIP2, ZMPSTE24, ATMIN, FAT2, PTGDS, CRISPLD2, C5orf15, SEH1L, HIVEP2, S100A5, DDX4, PTPN6, FZD1, MOCS1, ATP8A1, DDB2, PIP5K1C, RDH14, AKAP4, HEATR6,
HACD2, WSB1, LRRC32, ANOS1, KCNA5, PAOX, KLHL2, OSBPL3, TMPRSS2, SHLD2, THOC1, DENND3, ME3, GAA, FBXO21, NDUFV1, GMPR, VGLL3, ABCF3, COL11A1, ZNF606, COX11, SPATA20, KCNIP2, KATNBL1,
EXOC3, SF3A2, PDCL, PYGB, TRIM28
